Organism: Homo sapiens
Source: Enrichr library Gene Perturbations from GEO
Set type: genes differentially expressed after knockdown, knockout, mutation or overexpression of the named gene
Resource: http://www.ncbi.nlm.nih.gov/geo/

Up-regulated or higher (337):
ABCA8, ABTB2, ACKR3, ACTC1, ACTR3B, ADAM23, ADGRL4, ADRA2A, ADRA2C, AGTR1, AKR1C3, ALDH1A1, ALDH1A3, ANKRD1, ANKRD6, AQP1, ARHGEF28, ARSB, AUTS2, B3GALT2, B3GNT2, B4GALNT1, B4GALT6, BAMBI, BCHE,
BCL2L2, BCL7A, BEAN1, BHMT2, BST1, CARD8, CCN3, CCN5, CCND1, CCPG1, CD55, CD9, CDA, CDH10, CDH13, CDH19, CDH2, CDH6, CELF2, CES1, CFD, CHRDL1, CLIC3, CNN1, COBLL1,
COL4A1, COLGALT2, COMP, COX7A1, CREG1, CSF2RB, CSTA, CTPS1, CXCL6, CYB5R2, CYP26B1, DCLK1, DDX43, DHRS3, DHRS7B, DNASE1L3, DOCK4, DOK5, DSP, DUSP4, DYNC1I1, EBF2, EDN1, EDNRB, EFEMP1,
EML1, EN1, ENC1, ENPP2, EXPH5, FABP3, FAM106A, FAM13B, FAM3C, FBN2, FGF13, FGF9, FGL2, FHOD3, FLRT2, FOLR3, FRY, FSTL3, GAL, GALNT12, GALNT3, GALNT7, GARRE1, GAS6, GCH1,
GDPD5, GFRA1, GLRX, GPR137B, GPR4, GPX3, GRB14, GREM2, GRIK2, GSAP, GTF2H2B, H1-2, H2AC18, H2BC10, H2BC12, H2BC12L, H2BC4, H2BC6, H2BC7, HAGH, HEY1, HMOX1, HPCAL1, HSD11B1, HSD17B11,
HSPB7, HSPB8, HTR1F, HTR2A, ID1, IFI30, IGF1, IGF2BP3, IGFBP4, IL11, IL13RA2, IL33, INHBA, IRF6, ITGBL1, JCAD, KCNB1, KCND2, KCNJ12, KCNJ8, KCNK1, KLF11, KLF4, KLHL2, KLHL21,
KRTAP1-1, LDAF1, LEP, LIMCH1, LIMS2, LINC01260, LOC100506076, LRIG1, LRP8, LRRC2, LRRC32, LSAMP, LTBP1, MAFF, MAFG, MALL, MAN1C1, MATN3, MBOAT2, MCOLN1, MEGF9, MFAP3L, MFF, MFSD6, MGLL,
MOCOS, MREG, MSX1, MYH1, MYH2, NAP1L2, NAV3, NEAT1, NEFL, NEFM, NINJ2, NOX4, NPTX1, NR1D2, NR3C2, NR4A2, NRCAM, NT5DC3, NT5E, NTM, OLFML1, OPCML, OSR2, OSTM1, P2RX5,
PARP8, PCDHA1, PCOLCE2, PCSK1, PDC, PDE1C, PDGFRL, PDLIM5, PERP, PFKP, PGCKA1, PHKA1, PLA2G4A, PLA2R1, PLAT, PLCB4, PLPP1, PLPP2, PLXNA3, PMEPA1, PNMA2, PNMA8A, PROS1, PRPH2, PRUNE2,
PSG1, PSG2, PSG3, PSG5, PSG6, PSG9, PTGES, PTGIS, PTGS1, PTPRC, PXDC1, RAB11FIP2, RAB15, RAB23, RAB3B, RAB9A, RASA2, RASA4, RASA4B, RASA4CP, RASSF2, RASSF8, RBPMS, RCAN1, REEP1,
RETREG1, RGCC, RGS16, RGS7, RIMS1, RNF103, RNF144A, RORA, RPH3AL, S1PR1, SCN3A, SCN9A, SCRG1, SEMA3A, SERPINB2, SERPINE1, SERPINI1, SFRP1, SFRP4, SGCA, SGCG, SGK1, SH2D4A, SHISAL1, SLC16A2,
SLC17A5, SLC27A6, SLC35G2, SLIT3, SMPDL3A, SORBS1, SOWAHC, SOX17, SOX9, SPAG1, SPHK1, SPINT2, SPON1, SPRY1, SPRY4, SRGN, SST, ST20, STC1, STC2, STRN3, STS, STXBP1, STYK1, SVEP1,
SVIL, SYBU, SYT1, TCF21, TEDAR, TFPI2, TGFA, TGFB3, TGM2, THBS2, TM4SF20, TM4SF4, TMEM41B, TMEM45A, TMOD2, TNFAIP3, TNXA, TOR4A, TRIB3, TRPC4, TRPM4, TSPAN12, TTLL7, UCHL1, ULBP2,
UPP1, VAMP8, VCAN, VLDLR, WDR41, WFS1, WLS, WNT16, WNT2, ZDHHC14, ZFPM2, ZNF185

Down-regulated or lower (263):
JCHAIN, CD14, NTHL1, HOXD11, ZNF22, HLA-DPB1, ATP6V1G2, FGD6, TJP2, TSPYL5, TMEM35A, ARHGAP22, SLC24A3, ST6GALNAC5, DHCR24, CHST15, BACE2, HOXC10, HLA-DPA1, HOXD10, IFI16, STK26, TK1, CFHR1, PDLIM1,
ACAT2, KRT19, TMSB15A, HERC6, TKT, FDXR, SERPINB7, NOP53, NLGN1, ATP6V0E2, COL6A3, EVI2A, TBX3, MAB21L1, KCNMB4, DLEU1, SIGIRR, FOXM1, PYCARD, SORBS3, INSIG1, TOX, NDN, ARHGDIB, ZFP37,
LBR, RNF32, CRIP1, NRN1, NES, SOX11, TNC, DHCR7, KIF20A, SLC14A1, MAGED4B, PDGFC, ANP32E, ENPP1, MC4R, TRIM14, DEPP1, STEAP3, PGF, ITGA8, TOM1L1, NPM3, MEST, PLAC8, SNRPA,
SALL2, PSG7, TECR, MTUS2, C1orf54, PDE1A, EHD3, CCL2, TTC12, HMGCR, RTP4, GSTT2, LDB2, THYN1, LPAR6, UCP2, TRHDE, RUBCNL, SERPINF1, TBC1D2, TRIL, MAFB, RNF128, F2R, CORO2B,
QPRT, KRT18, CXCL2, IMPDH2, TENT5A, COL21A1, RIGI, TMSB15B, SELENBP1, SYT11, RGS2, SCN1B, NR1H3, FBL, PTN, PCLAF, MSMO1, PMAIP1, FDFT1, PIMREG, HOXD4, CASP1, SNCAIP, HCFC1R1, SYNPO,
TPM2, NETO2, CRYBG1, MX2, RELN, RHOB, C21orf91, MMP3, OXTR, TCIM, EFHD1, FABP5, BNC1, TNFAIP8, GPX7, PSG4, HOMER2, FHL1, NDNF, C11orf71, IL7, ACP6, GALNT6, PTTG1, SYNPO2L,
PENK, KBTBD11, TPD52L1, CPNE1, GIPC2, EMCN, SESN1, SCG5, HTR2B, SALL1, GBP1, CNIH3, CTF1, COLEC12, MATN2, SLC16A5, IFIT1, PHLDA1, CADM1, GPRC5A, SINHCAF, PTPN20, AEBP1, RUNX3, CXCL1,
MLPH, SELENOP, ERAP2, FOXF1, TRPV2, GABRA5, PSMB9, TMEM97, CAND2, CFH, ECHDC3, CLEC2B, DUSP10, MX1, DNALI1, APLNR, FUT8, IFITM1, TPK1, DMD, KYAT3, GRP, CXCL14, LXN, PPT1,
COL4A5, POLG2, GEM, ABLIM1, STXBP6, COL7A1, NCAPD2, TNS2, ECH1, APOBEC3B, IRAK3, WNT5A, DNAJC22, NXN, RBM47, OLR1, PGD, GSTA4, ZIC1, TNFSF4, BEX4, ZNF74, MOK, IL7R, PRKAR2B,
SHROOM2, PLK2, MGP, CSPG4, S100A3, BZW2, SCD, ISG15, ITGA3, ASPN, VWA5A, BEX1, CEP70, GBP2, KIF13B, RASGRP1, RAMP1, PSMB8, HSPB3, NDP, G0S2, GCNT1, FLI1, FZD2, IL6,
ST3GAL5, CDH4, POSTN, SLC1A3, VCAM1, TACSTD2, GUCY1B1, NR2F2, CORO2A, SULT4A1, DDX60, PTGFR, MYRIP

Gene list: LRRK2 dominant negative mutation - G2019S homozygous human GSE33298 sample 1741
Study: GSE33298
